Bisoprolol (hemifumarate)_NCI-H2122
Homo sapiens, Harmonizome dataset Tahoe Therapeutics Tahoe 100M Perturbation Atlas

Bisoprolol (hemifumarate) perturbation in NCI-H2122 cell line (Tahoe Therapeutics)

Set type: drug perturbation
Association: gene-drug perturbation associations by differential expression of gene following drug perturbation
Measurement: gene expression by RNA-seq

Increased expression (100):
ATP2C2, PDE4D, GRB10, KYNU, FTH1, DSPP, BACE2, ITGA2, RUNX1, NKD1, STC1, SAMD4A, PLAUR, EGR1, SBF2, KRT17, PHLDA1, GPC6, TANC2, PTEN, MAST4, GNPDA1, OSMR, ETS2, ZMYND8,
ISG20, SACK1A, MCL1, SERPINE2, BHLHE40, ARL5B, NDRG1, CEMIP2, ADNP, VGF, ERN1, RAB11FIP1, ROBO2, YWHAE, CEMIP, CSNK1A1, AKAP13, TAS2R14, ATXN1, TXNRD1, ITGB4, EGLN3, KMT2E, PIBF1, MYO1E,
SRRM2, MAP3K20, RAB2A, SEMA4B, HSP90AB1, NAMPT, SIPA1L1, REL, IQGAP1, SMOC1, FRY, ITGA5, FNIP1, TNPO3, TAF1D, SPTBN1, ELL2, MEF2A, PPP4R1, NAV2, BIRC6, CXXC1, RAD51B, DYNC1H1, STAT3,
FBXO11, NCOR2, OSBPL8, HOOK2, MACF1, RNF24, ANO6, ACSL3, BMAL2, CDK6, NPC1, ESYT2, SCD, LAMB3, PPP1R12A, NUFIP2, MLLT10, CYP1B1, ITPRID2, UBE2D3, JAK1, ANTXR2, RNF213, CTBP2, CUX1

Decreased expression (100):
HSP90B1, NPEPPS, TMSB10, PTMA, FTL, MGAT5, HSP90AA1, ZC3HAV1, RSAD2, B4GALT5, WARS1, AKAP9, AHNAK, PRELID2, MAGI2, CANX, LMAN1, FNDC3A, ITCH, ERO1A, VIM, KANSL1, GOLGA4, MYOF, ASAP1,
B2M, YWHAZ, PHF21A, SEC24D, UBE2H, ANXA2, MAPK6, RBM39, NEBL, FN1, PDIA3, TMTC2, ZMYM2, PDE10A, RIGI, RACK1, NIPBL, ARID4B, UBA6, AUTS2, RORA, MDM2, XRN1, TAX1BP1, HOOK3,
KIAA1671, SAR1A, GFPT1, ERC2, RPS19, DOCK9, S100A10, RERE, FBXL20, FHIP1A, TRA2A, CSDE1, MAP1B, NUMB, HSPA5, IFIT2, TMSB4X, FOXO3, ASPH, LNPEP, RUFY1, IMMP2L, TMEM41B, EIF1, SAMD9,
TPT1, BASP1, PERP, CDC42, TANK, LAMB1, ABL2, CARD16, DSG2, RASAL2, KIAA1217, ANKRD17, STK24, ADAM10, DENND4C, CCNI, RPL31, P4HB, TMEM87A, CTNNB1, IFI16, AGAP1, PTGES2, WDR45B, ITPR2
